Gene set: MGS694 Murine age2mo heart mdx and Cmah KO v mdx GSE16438
Species: Mus musculus
Database: Enrichr library SysMyo Muscle Gene Sets
Study: GSE16438
Set type: genes differentially expressed in disease samples or models against controls
Resource: http://sys-myo.rhcloud.com/

Down-regulated or lower (147):
1700003F12Rik 4930503L19Rik 4933406P04Rik 5031425E22Rik 5430400D12Rik 5730455P16Rik 9430053O09Rik A2m A730011C13Rik Abca8b Abcb1a Acaa1b AI987944 Akain1 Akr1c19 Alox8 Ankrd12 Ankrd52 Arhgap28 Arhgef9 Arl4a Arsk Atrx Bmp5 Brwd3
Btbd8 C920021L13Rik Ccbe1 Ccdc88a Ccdc92 Cdh22 Chodl Clec14a Clec4a3 Clic3 Col4a5 Cyct Cyp2c23 Cyp46a1 D430019H16Rik Dab2 Dclre1c Ddx23 Deptor Dzip3 Efr3b Egf Eml5 Eps8l1 Esco1
Esm1 Eya1 Fads6 Fastkd3 Fgf14 Fign Fmr1 Frk FUT10 Rufy3 Gabbr1 Gabpb2 Gcc2 Gm13483 Gm5141 Grhl1 Gria3 Grip1 Hltf Hmgb2 Hycc2 Igsf23 Ints6l Itgb6 Kcnq1ot1
Kcnv2 Kctd12b Kdm1b Kitl Kmt2e Lcorl Lrif1 Lzts1 Mbd4 Micu3 Ms4a6c Mtfr2 Nav3 Nppb Nr5a2 Orm3 Osgep Otud1 Palld Pcdh17 Pced1b Pgm2l1 Ppig Ppil4 Ppp4r3b
Prex2 Prpf39 Rasa1 Rasd1 Rb1cc1 Rbl1 Rbm25 Rbm41 Rgs1 Rgs7bp RP23-210L10.2 Rps6ka6 Rps6kb1 Sec16b Septin10 Sestd1 Slc12a5 Slc24a2 Slc30a2 Slc7a7 Slfn4 Slit2 Smim10l1 Sos1 Spaca6
Srd5a1 Tceanc Thoc2 Trip4 Unc13b Vegfc Vil1 Vinac1 Wasf1 Wdr76 Yes1 Zfhx3 Zfp160 Zfp182 Zfp229 Zfp40 Zfp429 Zfp608 Zfp874a Zfp879 Zfp946 Zfp979
